GSE217452 2 V 1 DOCETAXEL HUMAN
Homo sapiens, Enrichr library RummaGEO DrugPerturbations 2025

Study: GSE217452
Set type: genes differentially expressed after treatment with a drug or compound
Resource: https://rummageo.com/

Up-regulated or higher (1756):
AAGAB, AARS1, AARSD1, AASDHPPT, AATF, ABCC2, ABCC4, ABCC9, ABCE1, ABCF2, ABHD17C, ABITRAM, ABL1, ABL2, ABLIM1, ACBD5, ACBD6, ACLY, ACTG1, ACTN4, ACYP1, ADAM10, ADAM9, ADAMTS6, ADAT2,
ADCY7, ADD2, ADGRG6, ADIPOR2, ADM2, ADSL, ADSS2, AEBP2, AFDN, AGAP3, AGFG1, AGPAT5, AGTPBP1, AHCYL1, AJM1, AK3, AK8, AKAP10, AKNA, AKR1C3, AKT2, ALCAM, ALDH1B1, ALDH1L2, ALDH2,
ALDH3B1, ALKBH5, ALKBH6, ALKBH8, ALOXE3, ALS2CL, AMFR, AMOTL2, ANAPC15, ANAPC4, ANAPC7, ANK2, ANKFY1, ANKH, ANKRD1, ANKRD10, ANKRD18A, ANKRD2, ANKRD28, ANKRD33B, ANKRD44, ANKS6, ANLN, ANP32B, ANP32E,
ANXA1, ANXA3, ANXA8L1, AOAH, AP1AR, AP1G1, AP1M2, AP2B1, AP3B1, AP3D1, APBA1, APBB2, AQP2, ARAP2, AREG, ARF6, ARGLU1, ARHGAP10, ARHGAP12, ARHGAP17, ARHGAP40, ARHGAP45, ARHGAP5, ARHGEF10, ARHGEF12,
ARHGEF17, ARHGEF2, ARHGEF26, ARHGEF39, ARID4B, ARIH1, ARL2BP, ARL4A, ARL6IP1, ARL6IP5, ARL8A, ARMCX2, ARPC5, ARPC5L, ARPIN-AP3S2, ASAH1, ASB5, ASH1L, ASIC1, ASNS, ASPH, ASPM, ATF3, ATF4, ATL3,
ATMIN, ATOH8, ATP10A, ATP10D, ATP11A, ATP11B, ATP11C, ATP12A, ATP1B1, ATP1B3, ATP2A2, ATP2B4, ATP2C1, ATP6V0A1, ATP6V1E1, ATP6V1G1, ATP6V1H, ATP8B2, ATP9B, ATXN1L, ATXN2, ATXN7, AURKB, AVPI1, AXL,
AZU1, B3GALNT2, B3GNT9, B4GALNT1, B4GALT1, B9D1, BAG2, BAIAP2L1, BAIAP2L2, BARD1, BASP1, BAZ1B, BAZ2A, BCAR1, BCKDHA, BCKDHB, BCL2L11, BCL2L13, BCL7B, BCOR, BDNF, BEND7, BICD2, BID, BIRC3,
BLTP2, BLZF1, BMP2K, BMPR1A, BNC1, BORA, BPNT2, BRCA1, BRD7, BRD9, BRDT, BRI3BP, BRIX1, BSG, BTAF1, BTBD1, BTBD10, BUB1, C16orf46, C1orf198, C2CD3, C9orf78, CA14, CA2, CAAP1,
CABYR, CACNA1B, CACNG4, CACUL1, CACYBP, CALM2, CALM3, CAMK1D, CAMSAP2, CAND1, CARD16, CARNMT1, CARS2, CASC3, CASD1, CASK, CASZ1, CAV1, CAV2, CAV3, CAVIN2, CAVIN3, CBFB, CBX5, CCBE1,
CCDC134, CCDC144A, CCDC18, CCDC188, CCDC34, CCDC77, CCDC80, CCDC85C, CCNA2, CCNB1, CCNB2, CCNB3, CCNK, CCP110, CCPG1, CCT3, CCT5, CD109, CD24, CD2AP, CD99, CDC123, CDC20, CDC25A, CDC42BPB,
CDC42EP3, CDC42SE2, CDC45, CDC50A, CDC6, CDC7, CDC73, CDCA3, CDK17, CDK5RAP2, CDKL1, CDKN1B, CDKN2A, CDKN2C, CDR2, CDR2L, CDV3, CEBPG, CELF2, CENPE, CENPK, CENPN, CEP152, CEP164, CEP170B,
CEP20, CEP350, CEP55, CEP57, CEP57L1, CEP72, CEP85, CERS2, CFAP126, CFAP251, CFLAR, CGB5, CGN, CHAC1, CHAF1A, CHCHD7, CHD7, CHEK1, CHGA, CHPT1, CHRFAM7A, CHRNB1, CHST3, CHST4, CHTOP,
CIC, CIROZ, CISD3, CIZ1, CKAP2, CKB, CKS1B, CKS2, CLDN12, CLEC18B, CLIP1, CLN8, CLSTN1, CLTA, CLU, CMTM4, CMTR2, CNDP2, CNIH4, CNKSR3, CNN2, CNN3, CNNM1, CNOT1, CNOT7,
CNTLN, CNTN3, CNTRL, CNTROB, COA6, COA7, COBL, COCH, COL12A1, COL28A1, COMMD3, COMMD3-BMI1, COPA, COPZ1, CORO1C, COX10, CPNE2, CPNE8, CPSF2, CPSF6, CRAT, CREB3L4, CREG1, CRELD2, CRIM1,
CRKL, CRLF3, CRYBG1, CRYZ, CS, CSF1, CSNK2A2, CSPP1, CSRP1, CT83, CTBP2, CTDNEP1, CTNNA1, CTSL, CTTN, CUL4A, CUL5, CUTC, CWC25, CYB5R5, CYLD, CYP27B1, CYP51A1, DAB2IP, DAG1,
DAPK3, DAZAP2, DBF4, DCAF10, DCAF12, DCLRE1A, DCUN1D5, DDI2, DDIT4, DDIT4L, DDX17, DDX19A, DDX52, DDX60, DENND1A, DEPDC1, DERA, DESI2, DGCR2, DHDDS, DHODH, DHX33, DHX34, DHX37, DHX38,
DHX9, DIAPH1, DIAPH3, DKC1, DLC1, DMAC2L, DMBT1, DMXL2, DNAJA1, DNAJA2, DNAJA4, DNAJB12, DNAJB14, DNAJB4, DNAJC21, DNAJC3, DNM1, DNM1L, DNMBP, DNMT1, DOCK3, DOCK5, DOCK9, DOK7, DPEP3,
DPP8, DPP9, DPY19L3, DPYSL2, DPYSL3, DROSHA, DSE, DSG2, DST, DTL, DTX2, DUSP12, DUSP14, DUT, DYNC1LI2, DYNC2I2, E2F4, EBAG9, ECE1, ECHDC3, ECPAS, ECT2, EDIL3, EDN2, EEA1,
EED, EEF2, EEF2K, EFCC1, EFNA5, EFR3A, EGFR, EGLN1, EHD2, EIF1, EIF1AY, EIF2B2, EIF3A, EIF4G1, EIF5AL1, ELAC2, ELF4, ELL2, ELOF1, ELOVL7, ELP2, EMB, EMC8, EMP3, ENAH,
ENO3, ENPP4, ENTR1, EPB41L2, EPDR1, EPHX1, EPS15, EPS8, ERAL1, ERBIN, ERC1, ERCC6L2, EREG, ERICH1, ERLIN1, ERLIN2, ERO1B, ERP29, ERP44, ESPL1, ESRP2, ESYT3, ETS2, ETV3, EXOSC2,
EXT1, EXTL2, EZH2, EZR, F11R, FAF1, FAM120A, FAM120AOS, FAM161A, FAM167A, FAM171B, FAM177A1, FAM20B, FAM219A, FAM241A, FAM81A, FANCG, FANCL, FASN, FASTKD3, FAT4, FBH1, FBXO30, FBXO4, FBXO7,
FBXW10, FBXW2, FBXW5, FCHO2, FDFT1, FGD4, FGF12, FGF13, FGF9, FGFR1, FHOD1, FIG4, FIGN, FIRRM, FKBP15, FKBP5, FLG, FLII, FLNC, FLT4, FMNL1, FNBP1, FOSL2, FOXE1, FOXK2,
FOXM1, FOXP2, FOXRED2, FRAS1, FRYL, FTL, FUBP1, FUCA2, FURIN, FXR2, FXYD5, FZD6, FZD7, FZR1, G2E3, G3BP2, GAB2, GABPB2, GAD2, GALC, GALNT14, GALT, GAPDH, GAPVD1, GAR1,
GARIN1B, GARS1, GART, GAS2L3, GATA4, GCC1, GCFC2, GCLC, GCLM, GCNT3, GDI2, GDNF, GEMIN4, GEN1, GFPT1, GGH, GHITM, GINM1, GIT1, GK5, GLDC, GLG1, GLRX2, GLS2, GMPS,
GNA15, GNAQ, GNB5, GNG10, GNGT1, GNPDA1, GOLGA1, GOLGA6A, GOLGA6B, GOLIM4, GOLM1, GOLPH3, GOSR1, GOT2, GPAT3, GPATCH4, GPC1, GPD2, GPIHBP1, GPR107, GPR160, GPS2, GPSM2, GPT2, GPX3,
GPX8, GRHPR, GRID1, GRIK4, GRWD1, GSDMB, GSE1, GSR, GSTM1, GSTO1, GTF2A1, GTF2H2C_2, GTF2H3, GTF2I, GTF3C4, GTPBP4, GUCD1, GUF1, H1-2, H2AB1, HACD2, HAPSTR1, HAX1, HBEGF, HDGF,
HDGFL3, HDIP1, HEATR5A, HECTD1, HECTD2, HEG1, HELLS, HENMT1, HERC5, HERPUD1, HES7, HEXA, HIKESHI, HMGCR, HMGCS1, HMGN4, HNF1B, HNRNPD, HNRNPL, HNRNPUL1, HOMER2, HORMAD2, HOXB5, HOXB7, HOXB8,
HOXC10, HOXC5, HRNR, HS2ST1, HSD17B11, HSF1, HSPA12A, HSPA4L, HSPB8, HTATIP2, HTR1F, HYCC2, IARS1, IBTK, ICE1, ICE2, ID1, ID3, IDH3A, IDI1, IFI44, IFIT3, IGDCC4, IGF1R, IGSF9B,
IKBIP, IL10RA, IL27RA, ING3, INPP1, INTS10, INTS7, IPO9, IQGAP3, IRAK3, IRF2BP2, IRS2, IRX5, ITFG1, ITGA3, ITSN1, IVNS1ABP, JADE1, JAKMIP3, JMJD8, JOSD1, JTB, KAT2A, KCNH4, KCNQ3,
KCNQ5, KCTD3, KCTD9, KDELR2, KDM5D, KIAA1958, KIF14, KIF1C, KIF20A, KIF20B, KIF21A, KIF23, KIF24, KIF26B, KIRREL1, KITLG, KLF6, KLHDC4, KLHL12, KLHL2, KLHL32, KMT5A, KPNA4, KREMEN1, KRR1,
KRT7, KRT8, KRT80, KYNU, L2HGDH, LAMA1, LAMC1, LAPTM4B, LARP1, LARP4, LARP4B, LBR, LDAH, LDHB, LDLR, LEFTY1, LEPROTL1, LGI3, LGR4, LGR6, LHFPL3, LIAS, LIAT1, LIMA1, LIMCH1,
LIN54, LIN9, LLGL2, LMBRD2, LMCD1, LMNA, LMNB2, LMO3, LMO7, LNPEP, LOC102724560, LONP2, LONRF2, LPCAT1, LPGAT1, LRCOL1, LRP12, LRP6, LRP8, LRR1, LRRC61, LRRCC1, LRRFIP2, LSM14A, LSR,
LUC7L2, LYAR, LYN, LYPLA1, LZTR1, M6PR, MAD2L1, MAF, MAFG, MAGI3, MAP1B, MAP2K3, MAP2K4, MAP3K14, MAP3K20, MAP3K21, MAPK1, MAPK6, MAPK8, MAPKAP1, MAPKAPK2, MAPRE2, MARCHF4, MARS1, MBD4,
MBIP, MBNL1, MBOAT2, MCM10, MCM3, MCM4, MCM5, MCM6, MCMBP, MCRS1, MCTP2, MCU, MDC1, MDFIC, MDM2, MEAK7, MED10, MED13L, MED15, MED27, MEF2D, MEGF9, MEIOC, MEIS3, MELK,
METAP1, METAP2, METTL16, MFSD12, MFSD8, MGAT5B, MGST1, MIA3, MICAL3, MIDN, MIER1, MIS12, MISP, MKLN1, MLF1, MLLT3, MMACHC, MMS22L, MOBP, MOCOS, MOGAT2, MPC2, MPDU1, MPG, MPHOSPH9,
MPP3, MPV17L, MPZL1, MPZL2, MRAS, MRPL15, MRPS14, MSRB3, MTAP, MTARC2, MTCL1, MTFR1, MTHFD2, MTHFR, MTMR12, MTMR2, MTMR9, MTR, MTRFR, MTRR, MTX1, MTX3, MUCL3, MYBBP1A, MYBL1,
MYBPH, MYCBP2, MYH10, MYH9, MYL12B, MYL9, MYO19, MYO1E, MYO3A, N4BP1, NAA35, NADK2, NALF2, NAMPT, NAP1L1, NAP1L5, NAPRT, NAV1, NCAPD2, NCAPG2, NCBP1, NCEH1, NCKAP1, NCLN, NCOA7,
NCR3LG1, NCSTN, NDEL1, NDFIP2, NECTIN1, NEDD4, NEK2, NEK3, NEK7, NELFB, NEMF, NEMP1, NETO2, NF1, NFASC, NFATC3, NFIA, NFKBIB, NFXL1, NHLRC1, NIBAN1, NIBAN2, NIPBL, NKX2-4, NKX3-1,
NLE1, NLN, NLRP9, NME6, NNMT, NNT, NOB1, NOC3L, NOCT, NOL6, NOLC1, NOM1, NOTCH2, NPL, NPLOC4, NPRL3, NPTN, NR0B1, NR3C1, NRAS, NRCAM, NRG1, NSD2, NSMAF, NSUN5,
NT5C3B, NUCKS1, NUDT21, NUDT5, NUF2, NUFIP2, NUP155, NUP188, NUP54, NUP88, NUP93, NUTF2, NXN, OAZ1, OCIAD1, ODF2, ODR4, OGFRL1, OPTN, ORC6, OSBP, OSBPL3, OSBPL8, OSBPL9, OSGIN1,
OSGIN2, OSMR, OTUD4, OTULIN, OXCT1, P2RX2, P4HB, PABPC4, PAF1, PAFAH1B1, PAFAH1B3, PAGR1, PAIP1, PAK4, PALLD, PALS1, PAPPA2, PAQR3, PAQR6, PARM1, PARP6, PATJ, PATL1, PAWR, PBX3,
PCBP2, PCDHB11, PCDHB5, PCDHGA5, PCDHGB5, PCGF5, PCGF6, PCID2, PCK2, PCM1, PCMTD1, PCOLCE2, PDE3B, PDE4A, PDE4D, PDE4DIP, PDE8A, PDE9A, PDIA4, PDLIM2, PDPR, PDS5A, PDXK, PEAK1, PEG10,
PELI1, PELP1, PENK, PEX26, PFAS, PFN2, PGAP4, PGM2, PHACTR2, PHACTR4, PHF19, PHGDH, PHKB, PI4K2B, PICALM, PIEZO1, PIGB, PIGO, PIGS, PIK3CB, PIP4K2A, PIP4K2C, PIP5K1A, PITHD1, PITX1,
PITX3, PKM, PKN1, PLAA, PLAG1, PLAGL1, PLEK2, PLEKHG4, PLK1, PLOD2, PLPBP, PLS1, PM20D2, PMF1-BGLAP, PMPCA, PNMA2, PODXL2, POGLUT3, POLD3, POLDIP2, POLE3, POLK, POLR1A, POLR1E, POLR2A,
POLRMT, PON3, POPDC1, POPDC3, POU4F1, PPM1G, PPME1, PPP1R12A, PPP1R12B, PPP1R1C, PPP1R3C, PPP1R7, PPP1R9A, PPP2CB, PPP3CA, PPP3CC, PPP4R3A, PPP6C, PPRC1, PPWD1, PRAF2, PRC1, PRKAB2, PRKAR2B, PRKCA,
PRKCI, PRKCQ, PRKDC, PRMT3, PRODH, PROS1, PROSER3, PRPF4, PRPF8, PRPSAP2, PRR13, PRSS23, PRTFDC1, PRXL2A, PSAT1, PSIP1, PSMB2, PSMC3IP, PSMD3, PSMD5, PSME3, PSME3IP1, PTAR1, PTBP1, PTBP3,
PTDSS1, PTEN, PTER, PTGES3, PTGR1, PTP4A2, PTPDC1, PTPN14, PTPN3, PTPRE, PTPRF, PTPRG, PUM3, PUS1, PUS7, PVR, PYCR1, PYGO2, PYROXD1, QNG1, QSOX2, R3HDM1, RAB11FIP1, RAB11FIP2, RAB11FIP5,
RAB14, RAB2A, RAB31, RAB33B, RAB34, RAB3B, RAB3GAP2, RAB3IP, RAB5C, RABEP1, RABGAP1, RABGAP1L, RABGGTB, RABL6, RACGAP1, RAD21, RAD23B, RALGPS2, RANBP1, RAP1GDS1, RAPGEF1, RAPH1, RASAL2, RASEF, RASGRP1,
RB1CC1, RBBP8, RBFOX2, RBM14-RBM4, RBM17, RBM26, RBM28, RBM33, RBM34, RBM42, RBMS2, RC3H1, RC3H2, RCHY1, RELT, REPS1, REV3L, REXO1, REXO2, RFFL, RFLNB, RFWD3, RFX1, RFX5, RFX7,
RGS16, RGS3, RHBDL3, RHEB, RHOBTB2, RHOBTB3, RHOXF2B, RIMOC1, RIMS3, RLIG1, RMI1, RNASEL, RNF167, RNF169, RNF20, RNF212, RNF220, RNF38, RNF40, RNF41, RNPEP, RPL26, RPRD1A, RPRD2, RPS20,
RPS6, RPS6KA2, RPS6KA4, RPSA2, RRAD, RRAGD, RRS1, RSKR, RSU1, RTL10, RUMY3, RUSC2, RWDD2B, RXRA, S100A10, S100A11, SACK1G, SACK1H, SAE1, SAMD11, SAPCD2, SARAF, SASH3, SAV1, SBNO2,
SCAF8, SCARB2, SCEL, SCFD1, SCO1, SCYL3, SDC3, SDCBP, SDHD, SEC61A2, SECISBP2, SEL1L, SEL1L3, SELENOF, SELENOI, SEMA3C, SENP1, SENP3, SEPHS1, SEPTIN11, SEPTIN2, SERBP1, SERPINH1, SERPINI1, SESN2,
SET, SETD3, SF1, SF3B3, SFMBT2, SFT2D2, SGCE, SGMS2, SGPP2, SGTB, SH3GL1, SH3GLB1, SH3KBP1, SH3RF2, SHC1, SHCBP1, SHISA4, SHISAL1, SHLD2, SHMT1, SHMT2, SHOC2, SIAH2, SIGMAR1, SIK3,
SIN3A, SINHCAF, SIRAL2, SIRT7, SKA2, SLAMF7, SLC16A1, SLC16A6, SLC16A7, SLC17A8, SLC1A5, SLC22A31, SLC25A21, SLC25A3, SLC25A36, SLC25A37, SLC25A40, SLC30A1, SLC30A9, SLC31A1, SLC35A3, SLC35D1, SLC39A1, SLC39A14, SLC39A6,
SLC39A8, SLC3A2, SLC41A1, SLC41A2, SLC44A1, SLC4A2, SLC4A4, SLC6A3, SLC6A6, SLC6A9, SLC71A2, SLC7A1, SLC7A11, SLC7A5, SLC7A6, SLC9B2, SLC9D1, SLCO1B3, SLFN11, SLFN12, SLFN13, SLK, SMAD7, SMARCA2, SMARCA5,
SMARCE1, SMC3, SMC5, SMC6, SMCR8, SMG5, SMIM44, SMYD2, SNAP29, SNAPC3, SNRPA, SNX24, SNX27, SNX5, SNX6, SOAT1, SOCS4, SORD, SORT1, SPAG5, SPAG7, SPART, SPATA31H1, SPCS2, SPECC1,
SPIDR, SPNS1, SPPL2A, SPTAN1, SPTLC1, SQLE, SRD5A1, SREK1, SRFBP1, SRGAP2, SRGAP2B, SRGAP2C, SRSF11, SRXN1, SS18, SSH2, SSR3, SSRP1, SSX2IP, ST3GAL5, STAT3, STAT4, STAT5B, STAT6, STK17B,
STK24, STK39, STMN1, STOM, STOML2, STRBP, STRIP2, STRN3, STT3B, STX17, STX3, STXBP3, SUB1, SUGT1, SULT1A1, SUN2, SUPT16H, SUPT5H, SURF4, SUSD1, SUSD5, SUV39H2, SV2A, SWAP70, SYDE2,
SYMPK, SYNCRIP, SYNE1, SYPL1, SZRD1, TADA2A, TAF13, TAF15, TAF1D, TAF3, TAF9, TAGLN2, TAOK1, TAOK3, TAPBPL, TAPT1, TARS1, TASOR2, TBC1D2, TBC1D30, TBC1D4, TBCE, TCAF1, TCEA1, TCF12,
TCF7L1, TCN2, TCP1, TEAD1, TENT2, TENT4B, TENT5A, TERF2, TES, TEX10, TFB2M, TFDP1, TGFA, TGFB2, TGFBI, TGFBR1, TGFBR3, THAP11, THAP12, THAP7, THEM4, THOP1, TICRR, TIMELESS, TIMM17A,
TIMM50, TJP2, TKT, TKTL1, TLCD4, TLK1, TLN1, TLR6, TMBIM1, TMBIM6, TMC5, TMED10, TMED2, TMED5, TMED7, TMEM106C, TMEM123, TMEM184A, TMEM215, TMEM237, TMEM245, TMEM267, TMEM268, TMEM37, TMEM64,
TMEM68, TMEM97, TMF1, TMLHE, TMOD2, TMOD3, TMPO, TMX1, TNFAIP1, TNFRSF10D, TNFRSF1A, TNFSF13B, TNRC6C, TOMM20, TOMM5, TOP2A, TOP3A, TOR1AIP1, TOR1AIP2, TOR3A, TP53, TP53BP2, TP53I11, TPD52, TPD52L1,
TPGS2, TPM3, TPM4, TPR, TPRA1, TPX2, TRA2A, TRAF1, TRAF3IP2, TREH, TRIM14, TRIM16, TRIM24, TRIM26, TRIM33, TRIM36, TRIO, TRIP10, TRIP13, TRIP6, TRMT10B, TRMT1L, TRNP1, TROAP, TSEN15,
TSPAN14, TSPAN2, TSR1, TSTD1, TTC39A, TTC7A, TTF2, TTK, TTLL12, TTLL7, TTPA, TUB, TUBA4A, TUBB6, TUBG1, TUFT1, TUSC3, TUT7, TVP23B, TXN2, TXNDC11, TXNDC12, TXNRD2, TYW5, U2SURP,
UAP1, UBA2, UBA5, UBAP1, UBAP2, UBE2E2, UBE2G1, UBE2J1, UBE2K, UBE2Q1, UBE2R2, UBE2T, UBE3C, UBE4B, UBL3, UBLCP1, UBQLN1, UBXN6, UBXN8, UCHL5, UCP2, UFC1, UFD1, UGCG, UGDH,
UGGT2, UGT8, UHMK1, UHRF1, UNC13B, URI1, USP1, USP18, USP25, USP32, USP38, USP43, USP44, USP53, USP6NL, USP9Y, UTP25, UTRN, UTY, UXT, VAC14, VAMP1, VAMP2, VANGL1, VAV1,
VAV2, VCP, VEGFA, VIM, VLDLR, VPS13A, VPS13B, VPS36, VPS37A, VPS45, VPS72, VWA2, WARS1, WASF1, WASHC4, WASL, WBP11, WDR18, WDR26, WDR41, WDR5, WDR62, WDR70, WDR97, WNK1,
WSB1, WTAP, WWC1, WWC2, XPA, XPO6, XPOT, XPR1, YAP1, YARS1, YBX3, YME1L1, YWHAE, YWHAH, YY1, YY1AP1, ZBED2, ZBTB35, ZBTB37, ZBTB38, ZBTB41, ZBTB5, ZBTB7B, ZC3HAV1, ZCCHC7,
ZCCHC8, ZCRB1, ZDBF2, ZDHHC12, ZDHHC18, ZDHHC23, ZDHHC7, ZFAND5, ZFP36, ZFP36L1, ZFP82, ZFP91, ZFP92, ZFR, ZHX1, ZIC1, ZIC2, ZIC4, ZMYND11, ZMYND19, ZNF10, ZNF114, ZNF185, ZNF207, ZNF219,
ZNF227, ZNF232, ZNF268, ZNF274, ZNF280A, ZNF283, ZNF285, ZNF300, ZNF367, ZNF397, ZNF404, ZNF502, ZNF507, ZNF518A, ZNF529, ZNF568, ZNF572, ZNF582, ZNF583, ZNF585A, ZNF585B, ZNF607, ZNF655, ZNF793, ZNF860,
ZNF875, ZNF891, ZNG1E, ZNRF2, ZSCAN12, ZWILCH

Down-regulated or lower (219):
ZBTB1, MAT2A, PHF20, RESF1, PPP6R1, DIP2B, EML2, SLC39A7, PANK4, AMHR2, TM4SF1, NHERF2, ZNF704, DBN1, SSR4, STK39, SLC12A5, KDM5C, DVL1, BAG6, ZNF503, CXCL8, LRP10, APLN, HMGXB3,
SREBF1, DLG5, PAIP2, ECI2, ASAH2B, CHD6, GID8, CRIP2, DENND2B, PPP1R12C, SLC35F2, AP2M1, HEY1, IRF2BPL, SECTM1, ETNK2, CD59, APOBEC3C, CAMK2G, SH3RF3, AKAP8L, CCDC92, PLPPR5, SIPA1L1, LAMB1,
PRKCSH, SAMD8, CCNJL, ITGAM, ACOX1, STAU1, FOXA1, KRT37, PWWP3B, SNU13, HDAC9, ATXN1, UBASH3A, TOMM34, PPP3CB, GDI1, NIPA1, NPC1, MYOF, SPATA7, VCL, GPR153, SLC26A5, CEP104, ZC3H12C,
CFH, SPATA13, ACSS2, RNF123, SERPINE2, GNG7, EMP1, UBE2O, ENTPD6, ADAMTS20, GLRX, UBR2, WDR72, FAT1, MECP2, CCDC47, WWTR1, FRMPD2, CENPB, IRS1, TBC1D8, MOGAT1, SEC23A, ADGRB1, DCAF7,
ANXA11, GM2A, SLCO4A1, LINGO2, MARCKSL1, PIGC, ILK, ZNF649, ADGRV1, SPAG9, SPTLC3, KRT19, CCNG2, C6orf141, PRDM8, CERK, SLC25A39, ODAD2, CTTNBP2, CLASP1, ZNF331, INTS1, HSPA1A, SYT3, MMAB,
FAM3A, PRRC2C, CCDC50, TTLL11, TLL1, IGF2BP2, MTCL2, PDLIM1, ZNF217, DDX5, EXD2, GRB10, MPRIP, UBE2Z, POLR3A, XRCC5, MIMS2, DCAF5, PRPF38B, SCAF1, SERPINE1, SMARCA4, ZNF584, CTSA, ILF3,
GSDMD, SPRY1, PHF13, MRFAP1L1, ZNF25, MGAT5, RAB27B, PJA1, C21orf91, C14orf39, PTPRA, DUSP7, MMP14, PSME1, SLC4A7, IFNGR2, ABCA1, MSN, USP12, TNFRSF11A, CTSD, MYO9B, ZFYVE1, ANTXR2, GTF3A,
SYT16, DSC3, TNNT1, SCARA3, POLR2B, NAA30, MYO1E, CLMP, TGIF2, FBXO28, TENM1, ECD, RASSF8, ZNF492, PTPRK, S100G, PSEN1, UBA1, RTL8B, ABCC5, TFF3, AWAT2, ETV4, HMGA2, NES,
PNMA1, KCNH8, ITGB2, TUBA1A, NSF, EPHA2, STAG2, SYNJ2BP, CUL2, CREBRF, PARG, TLE3, DNTTIP1, ALDOC, SERPINB7, FSTL1, ROS1, MMP1, MMACHC
